# doxorubicin homo sapiens gpl550 gse1647 chdir

Organism: Homo sapiens
Source: Enrichr library Drug Perturbations from GEO 2014
Set type: genes differentially expressed after treatment with a drug or compound
Resource: http://www.ncbi.nlm.nih.gov/geo/

Up-regulated or higher (100):
- 2010300C02RIK
- 2310002L09RIK
- 2610002D18RIK
- 4930512B01RIK
- 4933414I15RIK
- 6330549D23RIK
- A230087F16RIK
- ABCD4 (ATP binding cassette subfamily D member 4)
- AFF2 (ALF transcription elongation factor 2)
- ALYREF2
- AP1B1 (adaptor related protein complex 1 subunit beta 1)
- ARHGEF11 (Rho guanine nucleotide exchange factor 11)
- ARID4B (AT-rich interaction domain 4B)
- ARMCX1 (armadillo repeat containing X-linked 1)
- ASPM (assembly factor for spindle microtubules)
- B230308N11RIK
- BC010304
- BLNK (B cell linker)
- C1QTNF1 (C1q and TNF related 1)
- C5orf24 (chromosome 5 open reading frame 24)
- CD109 (CD109 molecule)
- CDK12 (cyclin dependent kinase 12)
- CG13442
- CHRNB3 (cholinergic receptor nicotinic beta 3 subunit)
- CLEC11A (C-type lectin domain containing 11A)
- CLHC1 (clathrin heavy chain linker domain containing 1)
- COL4A2 (collagen type IV alpha 2 chain)
- COX14 (cytochrome c oxidase assembly factor COX14)
- CREBZF (CREB/ATF bZIP transcription factor)
- CSNK1A1 (casein kinase 1 alpha 1)
- CST8 (cystatin 8)
- DUSP12 (dual specificity phosphatase 12)
- EEF1B2 (eukaryotic translation elongation factor 1 beta 2)
- EFHC1 (EF-hand domain containing 1)
- ELMO1 (engulfment and cell motility 1)
- ENY2 (ENY2 transcription and export complex 2 subunit)
- FGB (fibrinogen beta chain)
- FGF2 (fibroblast growth factor 2)
- FIGNL1 (fidgetin like 1)
- FTL (ferritin light chain)
- GPR37 (G protein-coupled receptor 37)
- H2-AB1
- HELLS (helicase, lymphoid specific)
- HMG20B_PREDICTED
- HPS5 (HPS5 biogenesis of lysosomal organelles complex 2 subunit 2)
- HSD3B4
- INTA
- KLF12 (KLF transcription factor 12)
- KLHL34 (kelch like family member 34)
- KLRB1A
- KMT5B (lysine methyltransferase 5B)
- LAMA3 (laminin subunit alpha 3)
- LANCL1 (LanC like glutathione S-transferase 1)
- LOC665506
- MAN1C1 (mannosidase alpha class 1C member 1)
- MMP3 (matrix metallopeptidase 3)
- MSH2 (mutS homolog 2)
- MTPN (myotrophin)
- MURG
- MYBL2 (MYB proto-oncogene like 2)
- MYOZ3 (myozenin 3)
- OS05G0196700
- OS06G0220800
- PALMD (palmdelphin)
- PANK1 (pantothenate kinase 1)
- PLAGL1 (PLAG1 like zinc finger 1)
- PTP4A1 (protein tyrosine phosphatase 4A1)
- PYROXD1 (pyridine nucleotide-disulphide oxidoreductase domain 1)
- RAD23B (RAD23 nucleotide excision repair protein B)
- RBBP6 (RB binding protein 6, ubiquitin ligase)
- RPS27A (ribosomal protein S27a)
- SENP3-EIF4A1 (SENP3-EIF4A1 readthrough (NMD candidate))
- SERPINB6 (serpin family B member 6)
- SETDB1 (SET domain bifurcated histone lysine methyltransferase 1)
- SIGIRR (single Ig and TIR domain containing)
- SLC26A10P (solute carrier family 26 member 10, pseudogene)
- SREBF2 (sterol regulatory element binding transcription factor 2)
- SRSF6 (serine and arginine rich splicing factor 6)
- STK17B (serine/threonine kinase 17b)
- STX8 (syntaxin 8)
- SUB1 (SUB1 regulator of transcription)
- SYK (spleen associated tyrosine kinase)
- TAL1 (TAL bHLH transcription factor 1, erythroid differentiation factor)
- TESK1 (testis associated actin remodelling kinase 1)
- THEMIS2 (thymocyte selection associated family member 2)
- TIGD7 (tigger transposable element derived 7)
- TM9SF1 (transmembrane 9 superfamily member 1)
- TNFSF13 (TNF superfamily member 13)
- TRUB1 (TruB pseudouridine synthase family member 1)
- TSPAN2 (tetraspanin 2)
- TUBGCP5 (tubulin gamma complex component 5)
- UBE3A (ubiquitin protein ligase E3A)
- UGGT2 (UDP-glucose glycoprotein glucosyltransferase 2)
- USP12 (ubiquitin specific peptidase 12)
- VIPR1 (vasoactive intestinal peptide receptor 1)
- WIPI1 (WD repeat domain, phosphoinositide interacting 1)
- XPOT (exportin for tRNA)
- XRCC6 (X-ray repair cross complementing 6)
- ZFP609
- ZHX2 (zinc fingers and homeoboxes 2)

Down-regulated or lower (132):
- TBC1D17 (TBC1 domain family member 17)
- GM6150
- STAT1 (signal transducer and activator of transcription 1)
- RCN3 (reticulocalbin 3)
- LOC289809
- HBA1 (hemoglobin subunit alpha 1)
- UBN2 (ubinuclein 2)
- ARHGAP45 (Rho GTPase activating protein 45)
- SUDS3 (SIN3A corepressor complex component SDS3)
- SBF1 (SET binding factor 1)
- PIM3 (Pim-3 proto-oncogene, serine/threonine kinase)
- CYTH1 (cytohesin 1)
- ARVCF (ARVCF delta catenin family member)
- PSG11 (pregnancy specific beta-1-glycoprotein 11)
- SLC12A4 (solute carrier family 12 member 4)
- IRAG1 (inositol 1,4,5-triphosphate receptor associated 1)
- ITGA9 (integrin subunit alpha 9)
- HAP1 (huntingtin associated protein 1)
- NCOR2 (nuclear receptor corepressor 2)
- NDUFAB1 (NADH:ubiquinone oxidoreductase subunit AB1)
- FAR1 (fatty acyl-CoA reductase 1)
- FSCN3 (fascin actin-bundling protein 3)
- SUPT6H (SPT6 homolog, histone chaperone and transcription elongation factor)
- ZNF655 (zinc finger protein 655)
- C230093N12RIK
- TNFRSF19 (TNF receptor superfamily member 19)
- TMED9 (transmembrane p24 trafficking protein 9)
- OS07G0608800
- PCDHGA7 (protocadherin gamma subfamily A, 7)
- RGS2 (regulator of G protein signaling 2)
- POLR2J2 (RNA polymerase II subunit J2)
- TAF7L (TATA-box binding protein associated factor 7 like)
- DGAT2 (diacylglycerol O-acyltransferase 2)
- CDC23 (cell division cycle 23)
- RPL36A (ribosomal protein L36a)
- GGA2 (golgi associated, gamma adaptin ear containing, ARF binding protein 2)
- TAS1R3 (taste 1 receptor member 3)
- IL12A (interleukin 12A)
- TEAD2 (TEA domain transcription factor 2)
- SOAT2 (sterol O-acyltransferase 2)
- COPS7A (COP9 signalosome subunit 7A)
- AZIN1 (antizyme inhibitor 1)
- MFRP (membrane frizzled-related protein)
- IGKV1-122
- SFSWAP (splicing factor SWAP)
- C11orf58 (chromosome 11 open reading frame 58)
- LP_3150
- LRRC27 (leucine rich repeat containing 27)
- CG10953
- PPP1R3C (protein phosphatase 1 regulatory subunit 3C)
- PTK2 (protein tyrosine kinase 2)
- OLFR1270
- 5730420F10RIK
- ROM1 (retinal outer segment membrane protein 1)
- PDHA1 (pyruvate dehydrogenase E1 subunit alpha 1)
- CASD1 (CAS1 domain sialic acid O acetyltransferase 1)
- GTF2I (general transcription factor IIi)
- SLC25A25 (solute carrier family 25 member 25)
- SDCCAG8 (SHH signaling and ciliogenesis regulator SDCCAG8)
- RUNX1T1 (RUNX1 partner transcriptional co-repressor 1)
- ADCK5 (aarF domain containing kinase 5)
- SYNE2 (spectrin repeat containing nuclear envelope protein 2)
- MCM7 (minichromosome maintenance complex component 7)
- BRD8 (bromodomain containing 8)
- ABCA14
- LOC644941
- FAIM (Fas apoptotic inhibitory molecule)
- ADRA1D (adrenoceptor alpha 1D)
- ISLR2 (immunoglobulin superfamily containing leucine rich repeat 2)
- TENM3 (teneurin transmembrane protein 3)
- RDH5 (retinol dehydrogenase 5)
- PKD1 (polycystin 1, transient receptor potential channel interacting)
- CA6 (carbonic anhydrase 6)
- TARBP2 (TARBP2 subunit of RISC loading complex)
- THAP6 (THAP domain containing 6)
- IMPA1 (inositol monophosphatase 1)
- TTC38 (tetratricopeptide repeat domain 38)
- ZNF750 (zinc finger protein 750)
- ARNT2 (aryl hydrocarbon receptor nuclear translocator 2)
- OS05G0571200
- CAST (calpastatin)
- LINS1 (lines homolog 1)
- TPRN (taperin)
- DRD3 (dopamine receptor D3)
- DPEP3 (dipeptidase 3)
- SHPK (sedoheptulokinase)
- ZC3H12A (zinc finger CCCH-type containing 12A)
- GRAMD2B (GRAM domain containing 2B)
- ORF28
- MRPL35 (mitochondrial ribosomal protein L35)
- SP1 (Sp1 transcription factor)
- FAIM2 (Fas apoptotic inhibitory molecule 2)
- PTPRF (protein tyrosine phosphatase receptor type F)
- CMTM6 (CKLF like MARVEL transmembrane domain containing 6)
- 1700028M03RIK
- 9030624G23RIK
- CCT5 (chaperonin containing TCP1 subunit 5)
- 1110057K04RIK
- NIPSNAP2 (nipsnap homolog 2)
- LHX1 (LIM homeobox 1)
- BTG2 (BTG anti-proliferation factor 2)
- NEK1 (NIMA related kinase 1)
- SHC3 (SHC adaptor protein 3)
- 2210019I11RIK
- SAP18 (Sin3A associated protein 18)
- CG30334
- WDFY3 (WD repeat and FYVE domain containing 3)
- METTL23 (methyltransferase 23, arginine)
- B3GALT1 (beta-1,3-galactosyltransferase 1)
- CHCHD2 (coiled-coil-helix-coiled-coil-helix domain containing 2)
- CCKBR (cholecystokinin B receptor)
- CMC2 (C-X9-C motif containing 2)
- EPS8L3 (EPS8 signaling adaptor L3)
- ACSS1 (acyl-CoA synthetase short chain family member 1)
- SND1 (staphylococcal nuclease and tudor domain containing 1)
- HCP5 (HLA complex P5)
- 4930553P18RIK
- PLCG1 (phospholipase C gamma 1)
- LP_2447
- GNAT1 (G protein subunit alpha transducin 1)
- MTMR9 (myotubularin related protein 9)
- EIF3E (eukaryotic translation initiation factor 3 subunit E)
- IGFBP3 (insulin like growth factor binding protein 3)
- PKD2 (polycystin 2, transient receptor potential cation channel)
- TTC7A (tetratricopeptide repeat domain 7A)
- TUBB (tubulin beta class I)
- PCID2 (PCI domain containing 2)
- INPP1 (inositol polyphosphate-1-phosphatase)
- ARID3A (AT-rich interaction domain 3A)
- TMT1A (thiol methyltransferase 1A)
- ARID5B (AT-rich interaction domain 5B)
- OLFR846

Study: GSE1647
